Organism: Homo sapiens
Source: Enrichr library L1000 Kinase and GPCR Perturbations
Set type: genes differentially expressed after knockdown, knockout, mutation or overexpression of the named gene
Resource: https://clue.io/

Up-regulated or higher (300):
AANAT, ABCB11, ACAD10, ADRA2B, AGAP2, AGER, ALOX12B, ANKRD36BP2, ARHGEF5, ARL3, ARSA, ASTN1, ATXN3, AVIL, AVPI1, B4GALT7, BCAM, BDKRB2, BET1L, BLOC1S1, BRD4, C3orf36, C6orf15, CAB39L, CACFD1,
CACNA1I, CAPN10, CCDC22, CCDC33, CD209, CD300C, CD3G, CDCP1, CDH17, CFAP74, CFHR2, CGRRF1, CHPF, CHRNE, CHTOP, CLCNKB, CLK2, CNNM4, CNPY3, COPE, CORIN, CPEB3, CR1, CRYBG2, CSNK1G1,
CYBC1, CYLC2, CYP27A1, CYTH4, CZIB, DCLK2, DGKE, DKK2, DLG3, DMP1, DVL2, DYNLT3, EDA, EIF3H, EPS8L3, ETV2, EVX1, EXD3, EXOSC5, FAABTP, FAM168B, FAM174B, FETUB, FGB, FGF21,
FGF22, FOXD2, FOXO4, FXR1, FYN, GADD45GIP1, GALR1, GALT, GAN, GBX2, GFER, GGPS1, GMPPA, GNAI3, GNAT3, GOLGA2P5, GPR17, GPR20, GPR50, GPR68, GPT, GRINA, GRK1, GRK3, GYPE,
H2BC11, H4C6, HACL2, HAUS2, HECA, HECTD3, HEPH, HEXA, HLX, HMGN4, HNRNPUL2, HRH2, HS1BP3, HTR6, ID2B, IDH3G, IFNA17, IFT20, IGLV6-57, IKZF1, IL17A, IL5RA, IL9, IMPG2, ING4,
INPPL1, INVS, ITPR2, KCNG2, KDM4B, KHNYN, KIF17, KIN, KLF15, KLHL35, KRT16, KRT9, LAMB2, LAPTM4A, LCOR, LOC100130741, LOC100287483, LOC145678, LOC729164, LRTM1, LTA, LTB4R2, MADD, MAG, MAML1,
MAP1S, MAP2, MAP2K5, MAPKAPK5-AS1, MARCHF3, MASP1, MAST2, MCOLN3, MEGF6, MGAT5, MKRN3, MMP24, MOB3B, MOCS1, MRPL44, MRPL48, MTMR11, MYCL, MYO1C, NEUROG3, NHERF2, NR5A1, NR6A1, NSFL1C, NYX,
OCLM, ORM1, P2RX7, P2RY10, P3H1, PAOX, PARD6A, PAX1, PCDHGA9, PCGF1, PDE1B, PGK2, PHACTR4, PI4KB, PKD1L1-AS1, PLEKHA1, POU5F1P3, POU6F2, PPARA, PPARD, PPEF2, PPFIBP2, PPP6R2, PRCP, PRDM12,
PRKACG, PRKN, PRO2012, PRODH2, PRPF3, PRR14, RAB2A, RAB3GAP1, RABEP2, RAG1, RAP1GAP, RASAL1, RBM34, RCE1, REG1B, REX1BD, REXO4, RGS16, RGS3, RGS9, RIPOR1, RNF13, RORA, RPGR, RPS8,
RUSC2, S100G, SATB2, SEMA3D, SHARPIN, SIGLEC7, SLC10A1, SLC11A1, SLC12A2, SLC17A3, SLC25A1, SLC25A30, SLC26A4, SLC2A4, SLC2A6, SLC67A2, SLC6A5, SMIM2, SNAPC4, SNCG, SNIP1, SORBS3, SOX1, SOX14, SOX30,
SP110, SPR, SPSB3, STK25, SULT1A1, SUSD5, SYK, SYT12, TAF13, TAF9, TAPBP, TCL6, TEAD4, TEDAR, TEX10, TFPT, THRA, THRB, TMEM8B, TMOD2, TNIP1, TNKS2, TRBC2, TREH, TRIM17,
TRIT1, TRMT9B, TTLL12, UAP1L1, UNC13A, UNC5B, UPB1, USP25, USP47, VPS50, WTAP, XCR1, ZFHX2, ZKSCAN1, ZMYM4, ZNF225, ZNF358, ZNF446, ZNF460, ZNF484, ZNF701, ZNRF4, ZSCAN12, ZSCAN9, ZSWIM8

Down-regulated or lower (300):
ABHD10 ABHD18 ACAT1 ACTG1 ACTR8 ACYP1 ADAMTSL2 ADCY1 ADPRH ADRM1 AHSA1 ALPL ANKRD26 ANKRD34C ARHGAP45 ASIC2 ATP5PF ATP7A B4GALT6 BABAM1 BIN3-IT1 BMPR1B BRCA2 BSN BUB1
CCDC181 CCDC25 CCN1 CDC5L CDCA3 CDKL2 CDKN3 CELSR3 CENPN CENPO CHD3 CHEK1 CHRD CHRNA6 CLEC4M CLTC CNOT1 COMMD4 COPS7B CRCP CRYGC CTNNA3 CYP2R1 DAB1 DCLRE1B
DDB2 DEAF1 DENND4B DERA DGKQ DHX34 DIABLO DMXL1 DNAAF8 DNAI1 DNAJC16 DPF1 DTL EEF1G EID1 EIF3A ELAVL2 ELP5 EMC3 ENO1 EPPIN ERC2-IT1 ERLIN2 ETV3 EXO1
EXTL2 F2RL3 FAM131B FERMT1 FIRRM FOXJ1 FUBP3 FZD7 GAD1 GAPDH GAST GFOD3P GGA2 GGT5 GIPR GIT2 GNAI2 GNAO1 GPSM3 GRIN2B GRIN2C GSTZ1 GTSE1 GYPC H2AX
HADH HAUS5 HBS1L HCFC1 HEXIM1 HGH1 HIPK3 HNRNPH1 HNRNPUL1 HOXC8 HS2ST1 HSPA8 HTR7P1 ICMT IFT38 IFT56 IL33R INPP5E IPO4 IRAK1 IRS4 JPT2 KCND1 KDM4D KIF11
KIF15 KIF18A KIF18B KIF2C KIFC3 KIR3DX1 KLRK1 KRT8 KRT84 L2HGDH LDHA LHCGR LHFPL6 LINC01587 LIPE LMCD1 LMNB2 LMO1 LOC100128640 LOC100130331 MAD2L1 MAGEB4 MAGI1 MAP3K12 MAST4
MBTPS2 MCM6 MDM2 MED7 MEG3 MEGF8 MFN2 MRM2 MTHFR MTMR8 MTMR9 MTNAP1 MTNR1B MYL12A NADK NCAPD3 NDST3 NDUFA7 NEK1 NEMP1 NGDN NGFR NMNAT2 NR2C1 NR2F6
NRCAM NRXN1 NSD2 NTN3 NUDT13 NUP155 NUP160 NUP37 NUP62 NUP93 OR3A2 OSGEP PAM PARN PBRM1 PCDHA2 PCDHA5 PDPR PFAS PFKL PLCD1 PLEC PLK4 PLOD2 PNLIP
POLR2I POLR2J4 POLR2L POPDC2 PPIA PPP1R3D PPP2CB PRIM1 PRR3 PRSS12 PSMB5 PSME3 PTCD2 PTS RAB27B RAD51C RBL1 RHBDD3 RIF1 RINT1 RITA1 RNF8 RNGTT RPA2 RPL7A
RPS14 RPS29 RPS4X RRP8 SCAMP1 SCAMP4 SCAND2P SDF4 SEMA7A SFI1 SGSH SIGMAR1 SLC12A4 SLC38A12 SLC7A10 SLC9A1 SMAD6 SMYD5 SNHG20 SNRPA1 SOAT2 SPART SPTBN1 STRAP SUPT16H
SUZ12 TAF7L TBC1D29P TBX2 TCERG1 TCP10L3 TECPR2 TINF2 TKFC TLR6 TM2D1 TMEM115 TMEM151B TMEM50A TMEM9B TMOD3 TNNI3K TPCN1 TRIP13 TRPV1 TUBG2 TUBGCP5 UBE2I USP13 VAMP8
VPS4B VSTM4 WDCP WDR5B YAF2 YARS2 YES1 YIPF5 YLPM1 YY2 ZBTB40 ZBTB6 ZCCHC4 ZFAND6 ZFP37 ZKSCAN3 ZKSCAN5 ZMYM3 ZNF174 ZNF253 ZNF318 ZNF556 ZSWIM1 ZW10 ZZEF1

Set: FZD7 knockdown 96h HT29
